# CPC020 VCAP 24H-geldanamycin-10.0

Organism: Homo sapiens
Source: Enrichr library LINCS L1000 Chem Pert
Set type: genes differentially expressed after treatment with a drug or compound
Resource: https://clue.io/

Up-regulated or higher (69):
SPINK2, CNTLN, ARHGAP25, SLC3A2, SRC, ARTN, JPT2, TAFAZZIN, ZNF586, DUSP10, ADCY3, KLHL21, ERG, HESX1, CEP104, ARIH1, RFPL2, POLG2, DLGAP1, CGREF1, RFX1, ASPN, DAXX, SLC22A1, CEP135,
DICER1, NRTN, BMP7, NQO2, PPP1R14B, CNDP2, GRID2, SOX11, NTRK2, LDB3, IQGAP1, PLSCR2, NREP, CYP51A1, SIKE1, RASGRF1, FAM234B, ARL2BP, PTMA, TFDP1, HSP90B1, HSPH1, MELK, TAX1BP1, DTL,
ODAD2, RIMS2, PAF1, NRSN2, STAT5B, COL4A3, DENR, TM4SF1, KEL, ARHGAP28, CALM1, GRM4, FMO5, SRPK3, RPL18, SOD2, MPP3, PLXNA1, SLC30A10

Down-regulated or lower (104):
ADGRE3, ADNP2, AGFG1, AGK, AGTR2, ALDOB, ALMS1, ALOX12, AMBRA1, AMH, ANO10, APOBEC1, APOC4, ARL1, ASPH, ASTN1, ATF7IP, ATOX1, ATP2C1, ATP5MJ, BCL6, BDH2, CADM4, CAPG, CAPN2,
CASP1, CASP3, CD320, CDK2, CETN3, CFLAR, CHMP6, CHRNA4, CIAO3, CNOT4, COASY, COBLL1, CSTF1, CTTN, DCAF6, DKFZP434A062, DLG1, DNAJC9, DPP6, DPT, EIF1, EIF3H, EIF4EBP1, EIF5B, ENDOU,
F11R, FHL1, FOLH1, FTCD, GABRG2, GABRQ, GAS7, GFER, GINS3, GIP, GJB3, GJB5, GPX1, GRM2, GTF2E2, GUCY1A2, H2AC4, H2AC6, HFE, HLA-DRA, HMGCS1, HS6ST1, IKBKE, IL1B, ITGB4,
LHX2, MACF1, MBNL2, MICALL1, MRPL19, NALF2, NIPSNAP1, NR2E3, NRIP3, NTRK2, NUP160, PAK4, PCLAF, PRKACA, PTPN21, PTPRC, PVR, RFX5, SHLD2, SKIC2, SLF2, SMNDC1, ST3GAL5, TNIP1, TRAM2,
TRIB1, TSLIG2, UBE3C, ZNF10
